# Dmd Deficiency mouse GSE1026 sample 931

Organism: Mus musculus
Source: Enrichr library Gene Perturbations from GEO
Set type: genes differentially expressed after knockdown, knockout, mutation or overexpression of the named gene
Resource: http://www.ncbi.nlm.nih.gov/geo/

Up-regulated or higher (299):
Abracl, Actc1, Actg1, Actr3, Ahnak, Akr1b8, Angptl2, Ankrd1, Ankrd10, Ankrd2, Anxa1, Anxa2, Anxa4, Anxa5, Apoe, App, Arf1, Arl2bp, Arl6ip1, Arl6ip5, Arpc2, Arpc3, Atp1b3, Atp2a1, Atp5c1-ps,
Atp5if1, Atp6v0b, Atp6v0c, Azin1, Bgn, Bin1, Btf3, Bud31, C1qa, C1qb, C1qc, C1qtnf3, Cacng1, Capns1, Cav3, Ccl2, Ccl21a, Ccl9, Cct4, Cd53, Cd63, Cd74, Cd81, Cd99, Cdc42,
Cdkn1c, Cebpd, Cfl1, Chd4, Chrna1, Chrnb1, Chrng, Clic1, Cltc, Cnbp, Cnn3, Col15a1, Col1a1, Col1a2, Col3a1, Col4a1, Col5a2, Col6a1, Col6a2, Col6a3, Cops6, Cox17, Cox5b, Cox6a1, Crip1,
Csrp3, Cst3, Cstb, Ctsb, Ctsd, Ctsl, Ctss, Ctsz, Cyba, Dcn, Ddb1, Ddx39b, Dhrs7, Dpt, Dscaml1, Dstn, Dynll1, Eif3k, Elob, Emp1, Eno1b, Esd, Ftl1-ps2, Gabarap, Gas1,
Gatm, Gm10709, Gm10845, Gm11353, Gm11847, Gm15772, Gm6570, Gnai2, Gpc1, Gpx3, Gsn, Gstp1, H19, H2-Aa, H2-Ab1, H2-D1, H2-Eb1, H2-Q7, H2ac6, H2bc4, H3f3b, Hcfc1r1, Hif1a, Hint1, Hk1,
Hmgn1, Hspb8, Hypk, Dap, Ifi211, Ifitm3, Igf2, Igkc, Itm2a, Itm2b, Jund, Kdelr1, Lama2, Laptm4a, Laptm5, Lgals1, Lgals3, Lgmn, Lilrb4b, Lmna, Lsp1, Lum, Ly6a, Lyz2, Macf1,
Maged1, Maged2, Map1lc3a, Mef2c, Mgp, Mmp12, Mmp3, Morf4l1, Morf4l2, Mpeg1, Mrpl52, Msn, Mt1, Mt2, Mthfs, Mybph, Myh3, Myh4, Myh8, Myl4, Myod1, Myog, Myom2, Nav2, Ndufa7,
Ndufs3, Ndufs5, Nes, Npc2, Npm1, Nucleolin, Pabpc1, Pcbp1, Pcolce, Pdia3, Pdlim3, Peg3, Pgk1, Plac8, Plec, Plp2, Plpp1, Pnrc2, Pomp, Postn, Ppia, Ppib, Ppic, Prdx1, Prmt1,
Psma2, Psma3, Psma7, Psmb6, Psmc2, Psmc6, Psmd7, Ptma, Rack1, Ran, Rbm3, Reep5, Romo1, Rpl10, Rpl10a, Rpl13, Rpl18, Rpl19, Rpl21, Rpl22l1, Rpl23a, Rpl27a, Rpl27a-ps4, Rpl28, Rpl3,
Rpl36, Rpl37, Rpl6, Rpl7, Rpl7a, Rpl8, Rplp0, Rplp1, Rps10, Rps11, Rps16-ps2, Rps17, Rps18-ps6, Rps19, Rps2, Rps23, Rps26, Rps27a, Rps27rt, Rps3, Rps3a1, Rps5, Rps7, Rpsa-ps10, Rrad,
Rsrp1, Rtn4, S100a11, S100a4, S100a6, Sec61g, Sem1, Serpina3n, Serpinb6a, Serpinf1, Serping1, Serpinh1, Spp1, Smdt1, Snrpd2, Snrpe, Sparc, Sprr2g, Stmp1, Timm13, Timp1, Tmem119, Tmem176a, Tmem176b, Tmem38b,
Tmsb10, Tmsb4x, Tnnc1, Tnnc2, Tnni1, Tnnt2, Tsc22d1, Tspo, Tuba1a, Tuba1b, Tuba1c, Tubb2a, Tubb3, Tubb5, Tubb6, Txn1, Tyrobp, Ubb, Uqcc2, Uqcr11, Wdr1, Ybx3, Ywhag, Zfp703

Down-regulated or lower (301):
2310061I04Rik, Abcd3, Acadl, Acadm, Aco2, Acot13, Acsl1, Acss1, Acyp2, Adam5, Adcy2, Adgrd1, Adig, Adipoq, Adipor2, Adss1, Ahsg, Ak1, Alad, Alas1, Alb, Aldh1a1, Amd2, Amy1, Ank,
Apba3, Apoa1, Apoc1, Aqp1, Arfgap2, Arfgef1, Atp2a2, Atp5f1c, Atp5pf, Atp5po, Atp6v0e2, B2m, Bnip3, C3, Ca3, Cacna1s, Cav1, Ccng1, Cd24a, Cd59a, Ces3a, Cfd, Chchd10, Chchd3, Chpt1,
Ckm, Ckmt2, Clcn1, Clip1, Clip4, Cmbl, Coq10a, Coq9, Cox6c, Cox7a1, Cox7c, Cox8b, Cps1, Cpt2, Cryab, Cs, Csde1, Cyb5a, Cyc1, Cyp2e1, Cystm1, Dmpk, Dnaja3, Ech1, Echs1,
Eci1, Eef1a1, Egln1, Eif1, Eif3j1, Eif4ebp2, Eno3, Epn1, Epn2, Etfa, Etfb, Etfdh, Fabp3, Fasn, Fga, Fgg, Fkbp4, Gapdh, Gatd3a, Gc, Gcdh, Ginm1, Cycs, GM19491, Gng5,
Golga4, Gpam, Gpr50, Gsk3a, Gstk1, Gstm1, Gys1, Hadh, Hadhb, Hba-a1, Hba-a2, Hbb-b1, Hbb-b2, Hdlbp, Hgs, Hibadh, Hk2, Hp, Hpx, Hrc, Hspa9, Hspd1, Ica1, Idh2, Ighv7-2,
Igkv6-23, Isca1, Kif1c, Klhl21, Kng1, Krtap5-1, Ldb3, Ldha, Dld, Lgalsl, LOC100048884, Lpin1, Lpl, Ltbp4, Ly6c1, Mapk14, Mapkapk2, Marchf6, Mb, Mdh2, Mfn1, Mgst1, Mir686, Mknk2, Mpc2,
Mrpl30, Mstn, Mup3, Mup4, Mup5, Mup7, Myh1, Myl1, Myl2, Myl3, Myoz1, Ndrg2, Ndufa5, Ndufa8, Ndufa9, Ndufab1, Ndufb10, Ndufb8, Ndufb9, Ndufc1, Ndufs1, Ndufs2, Nfe2l1, Nipsnap2, Nkiras1,
Nnt, Nomo1, Nrap, Nrdc, Orm2, Oxct1, Pabpc4, Paip2b, Pde4dip, Pdha1, Pdk4, Pfkm, Pgam2, Pgm2, Phtf2, Phyh, Pigr, Pim3, Pkia, Pkm, Pla2g12a, Pla2g1b, Plac9, Plbd1, Plekhb2,
Plg, Plin4, Plk3, Pnpla2, Rbp4, Ppp1cb, Ppp1r3c, Ppp2r5a, Pptc7, Prdx3, Ptp4a1, Ptp4a2, Ptp4a3, Pvalb, Pxmp2, Pygm, Pzp2, Qdpr, Rab12, Rac1, Ramp1, Rarres2, Rbm38, Retreg1, Rhou,
Rmnd5a, Rnf11, Rpl34, Rpl41, Rpl5, Rps6ka2, Rtn2, Ryr1, S100a14, Sar1b, Scd1, Schip1, Sct, Sdha, Sdhb, Sdhc, Sdhd, Serpina1a, Serpina1b, Serpina1c, Serpina1e, Slc12a2, Slc25a11, Mup1, Slc25a20,
Slc2a4, Slco3a1, Snrpb, Snx3, Sod1, Sod2, Spop, Sprr2e, Sptbn1, Stk40, Stom, Sucla2, Suclg1, Suclg2, Sun2, Tab2, Tango2, Tax1bp3, Tbc1d10a, Tef, Tff1, Thap4, Timm17a, Timm23, Timp3,
Tln1, Tmem70, Tnks2, Tnnt1, Tnnt3, Tpm2, Tpm3, Tuba8, Twf2, Txnip, Ube2b, Ube2g1, Ube2l3, Ube2r2, Ugp2, Ugt1a10, Uqcrb, Uqcrc1, Uqcrq, Vdac3, Wbp1, Ybx1, Zbtb16, Zcrb1, Zfand5,
Zfp94

Study: GSE1026
